Organism: Homo sapiens
Source: Harmonizome dataset Tahoe Therapeutics Tahoe 100M Perturbation Atlas
Set type: drug perturbation
Association: gene-drug perturbation associations by differential expression of gene following drug perturbation
Measurement: gene expression by RNA-seq

Increased expression (100):
NPM1 PUM2 CCNL1 EGLN1 HIVEP2 PDGFC ECT2 ZBTB20 PDE4D NEK7 YAP1 GSK3B HERC4 PPP6R3 BIRC2 MED13L YBX1 ERRFI1 PSME4 CHD1 ETNK1 CRIM1 DCBLD2 CELF2 CEP192
MMP12 TEAD1 ATP11A MDM2 AXIN2 FXR1 ADAM17 TSC22D2 AKT3 RNF13 USP15 CPOX EXOC6B PCBP2 EEF1A1 DSCAM LRP6 LEMD3 HUWE1 BLTP1 PCM1 GASK1B RBM39 TAS2R14 ITGB1
KDM6A SEMA3C EIF4A2 KIF5B WDR43 NBAS PICALM NCKAP1 PNN KDM3A PRR16 TFG RICTOR RALGAPB QKI RB1CC1 PCNX1 KLHL24 OXR1 KPNA4 DNAJC13 KPNA1 ATAD2B CNOT4 SET
UBR5 RNF145 CEP95 CLDND1 RPL3 AKAP9 DST EPHA6 RASA2 ADGRG6 ARHGAP12 DNAJC5 RHBDD1 ICE1 BTAF1 MTHFD2 ATL2 PUM1 WRN DHX15 HMGB2 ANKRD36 EIF4G1 FBXO11 ZFC3H1

Decreased expression (100):
- VIM (vimentin)
- GAPDH (glyceraldehyde-3-phosphate dehydrogenase)
- TMSB10 (thymosin beta 10)
- SCD (stearoyl-CoA desaturase)
- NLGN1 (neuroligin 1)
- HSP90AA1 (heat shock protein 90 alpha family class A member 1)
- ACTG1 (actin gamma 1)
- FTL (ferritin light chain)
- MYL12B (myosin light chain 12B)
- TPT1 (tumor protein, translationally-controlled 1)
- SERPINB2 (serpin family B member 2)
- PTMA (prothymosin alpha)
- RPL35A (ribosomal protein L35a)
- ALDH1A1 (aldehyde dehydrogenase 1 family member A1)
- CUBN (cubilin)
- TPI1 (triosephosphate isomerase 1)
- SEMA3A (semaphorin 3A)
- HMGA1 (high mobility group AT-hook 1)
- PITPNC1 (phosphatidylinositol transfer protein cytoplasmic 1)
- TUBA1B (tubulin alpha 1b)
- HSPB1 (heat shock protein family B (small) member 1)
- HSP90B1 (heat shock protein 90 beta family member 1)
- ERO1A (endoplasmic reticulum oxidoreductase 1 alpha)
- S100A6 (S100 calcium binding protein A6)
- IFIH1 (interferon induced with helicase C domain 1)
- ITGA2 (integrin subunit alpha 2)
- HSPA5 (heat shock protein family A (Hsp70) member 5)
- RPS27A (ribosomal protein S27a)
- RPLP1 (ribosomal protein lateral stalk subunit P1)
- S100A10 (S100 calcium binding protein A10)
- RPL23 (ribosomal protein L23)
- ANXA1 (annexin A1)
- KPNB1 (karyopherin subunit beta 1)
- GCG (glucagon)
- RPS19 (ribosomal protein S19)
- CCND1 (cyclin D1)
- MYL12A (myosin light chain 12A)
- LDHA (lactate dehydrogenase A)
- RPS8 (ribosomal protein S8)
- VDAC1 (voltage dependent anion channel 1)
- AKAP12 (A-kinase anchoring protein 12)
- RPLP0 (ribosomal protein lateral stalk subunit P0)
- PFN1 (profilin 1)
- STARD4 (StAR related lipid transfer domain containing 4)
- RASAL2 (RAS protein activator like 2)
- RPS24 (ribosomal protein S24)
- GJA1 (gap junction protein alpha 1)
- LRRTM4 (leucine rich repeat transmembrane neuronal 4)
- RPS13 (ribosomal protein S13)
- CALR (calreticulin)
- RPL31 (ribosomal protein L31)
- RPL38 (ribosomal protein L38)
- RPL34 (ribosomal protein L34)
- HSPD1 (heat shock protein family D (Hsp60) member 1)
- MKI67 (marker of proliferation Ki-67)
- RPL36A (ribosomal protein L36a)
- CANX (calnexin)
- PCDH9 (protocadherin 9)
- BRI3BP (BRI3 binding protein)
- CUX1 (cut like homeobox 1)
- NUCKS1 (nuclear casein kinase and cyclin dependent kinase substrate 1)
- RPLP2 (ribosomal protein lateral stalk subunit P2)
- CNRIP1 (cannabinoid receptor interacting protein 1)
- CCT4 (chaperonin containing TCP1 subunit 4)
- PRDX1 (peroxiredoxin 1)
- GNAS (GNAS complex locus)
- RPL12 (ribosomal protein L12)
- TMEM123 (transmembrane protein 123)
- TPM4 (tropomyosin 4)
- ENO1 (enolase 1)
- ACTR2 (actin related protein 2)
- RPL37A (ribosomal protein L37a)
- RPS29 (ribosomal protein S29)
- RPS6 (ribosomal protein S6)
- PA2G4 (proliferation-associated 2G4)
- DTNA (dystrobrevin alpha)
- YWHAB (tyrosine 3-monooxygenase/tryptophan 5-monooxygenase activation protein beta)
- PKM (pyruvate kinase M1/2)
- RPL37 (ribosomal protein L37)
- BIRC3 (baculoviral IAP repeat containing 3)
- KLF6 (KLF transcription factor 6)
- RPS3 (ribosomal protein S3)
- AHNAK (AHNAK nucleoprotein)
- RPS27 (ribosomal protein S27)
- PTGES3 (prostaglandin E synthase 3)
- PDIA3 (protein disulfide isomerase family A member 3)
- NR2F1 (nuclear receptor subfamily 2 group F member 1)
- RPS25 (ribosomal protein S25)
- FAM162A (family with sequence similarity 162 member A)
- PGK1 (phosphoglycerate kinase 1)
- DEK (DEK proto-oncogene)
- MAP1B (microtubule associated protein 1B)
- CALM1 (calmodulin 1)
- CAVIN1 (caveolae associated protein 1)
- RACK1 (receptor for activated C kinase 1)
- P4HB (prolyl 4-hydroxylase subunit beta)
- TGM2 (transglutaminase 2)
- H3-3B (H3.3 histone B)
- FDPS (farnesyl diphosphate synthase)
- EGR1 (early growth response 1)

Gene set: Vismodegib_A-427
Vismodegib perturbation in A-427 cell line (Tahoe Therapeutics)
